Organism: Homo sapiens
Source: Enrichr library LINCS L1000 Chem Pert
Set type: genes differentially expressed after treatment with a drug or compound
Resource: https://clue.io/

Up-regulated or higher (55):
- BBIP1 (BBSome interacting protein 1)
- MSX1 (msh homeobox 1)
- NUDT21 (nudix hydrolase 21)
- ERG28 (ergosterol biosynthesis 28 homolog)
- RRN3 (RNA polymerase I transcription factor RRN3)
- PIP4K2B (phosphatidylinositol-5-phosphate 4-kinase type 2 beta)
- PTPRC (protein tyrosine phosphatase receptor type C)
- ITIH4 (inter-alpha-trypsin inhibitor heavy chain 4)
- BEX4 (brain expressed X-linked 4)
- RAB11FIP2 (RAB11 family interacting protein 2)
- NOS2 (nitric oxide synthase 2)
- MAPRE3 (microtubule associated protein RP/EB family member 3)
- JUN (Jun proto-oncogene, AP-1 transcription factor subunit)
- DOCK6 (dedicator of cytokinesis 6)
- BCL6 (BCL6 transcription repressor)
- PROM1 (prominin 1)
- IGFALS (insulin like growth factor binding protein acid labile subunit)
- ADCY9 (adenylate cyclase 9)
- KCNA3 (potassium voltage-gated channel subfamily A member 3)
- ZMYM6 (zinc finger MYM-type containing 6)
- NUDT7 (nudix hydrolase 7)
- AGER (advanced glycosylation end-product specific receptor)
- INPP5B (inositol polyphosphate-5-phosphatase B)
- B9D2 (B9 domain containing 2)
- FEN1 (flap structure-specific endonuclease 1)
- CCND2 (cyclin D2)
- ATP6V0A1 (ATPase H+ transporting V0 subunit a1)
- TAF1D (TATA-box binding protein associated factor, RNA polymerase I subunit D)
- ALDH6A1 (aldehyde dehydrogenase 6 family member A1)
- NR0B2 (nuclear receptor subfamily 0 group B member 2)
- DNASE2 (deoxyribonuclease 2, lysosomal)
- ACSL5 (acyl-CoA synthetase long chain family member 5)
- IL17RC (interleukin 17 receptor C)
- TGM2 (transglutaminase 2)
- APOC4 (apolipoprotein C4)
- PTPN22 (protein tyrosine phosphatase non-receptor type 22)
- IGF2R (insulin like growth factor 2 receptor)
- NOTCH2 (notch receptor 2)
- NR0B1 (nuclear receptor subfamily 0 group B member 1)
- ITPKA (inositol-trisphosphate 3-kinase A)
- HNF4A (hepatocyte nuclear factor 4 alpha)
- DYNC1LI2 (dynein cytoplasmic 1 light intermediate chain 2)
- CUL5 (cullin 5)
- KIFC3 (kinesin family member C3)
- LIMCH1 (LIM and calponin homology domains 1)
- TOX4 (TOX high mobility group box family member 4)
- APOOL (apolipoprotein O like)
- MAP4 (microtubule associated protein 4)
- OR10J1 (olfactory receptor family 10 subfamily J member 1)
- IL22RA1 (interleukin 22 receptor subunit alpha 1)
- NR2E3 (nuclear receptor subfamily 2 group E member 3)
- CLCNKB (chloride voltage-gated channel Kb)
- IFI44L (interferon induced protein 44 like)
- TG (thyroglobulin)
- ZNF83 (zinc finger protein 83)

Down-regulated or lower (115):
MIA2, CREB3L1, JADE2, ARID3B, ANGPTL2, CCL5, PPIL2, FLAD1, CREBBP, LYRM1, DYNLT1, ESR1, CDKN1C, ARID5B, NMT1, LSM14A, EXTL3, FLJ42627, ARHGAP28, BHLHE40, DCAF8, CYLD, CTF1, BNIP3L, CEP68,
COL10A1, CD63, CALU, ABCF1, TMCO1, IL16, PTPN6, ARPC2, PAXBP1, AOC4P, CCR9, EHMT1, DNAJA3, ZNF586, GABRA4, GJB1, APEH, AURKA, ERAP1, CHIC2, COL9A2, CAMK1G, AQP4, AP3S2, SORBS3,
ABCA6, WASHC5, CLINT1, CCHCR1, CNTNAP1, KAT6A, HEG1, ENSA, CHI3L1, HCG4B, DNAI2, SLC19A4P, FDFT1, AUH, SMNDC1, JPT2, ADRA1A, CLU, EED, CARMIL1, DNAL4, CDC40, AMDHD2, HSF1, ACTB,
KXD1, KIF5C, SH3BP5, DNAH17, IGSF9B, GATA1, ATG9A, SKIC2, C3, BTG3, HDAC6, ADAM22, PSMD2, CCN2, AMACR, COPZ2, HROB, AQP1, CASP10, CRISP1, CYP27B1, FOXC2, DEPDC5, DPYSL3, ABCA5,
KIF14, ASIC2, EVL, FAM149B1, MAP2K5, ARHGAP25, XPNPEP1, CA4, JMJD6, BAZ2A, DHPS, RFC2, ATG12, STAT5B, HDGFL3

Gene set: CPC013 PC3 6H-s1216-10.0
